MCF7 WP1066 100NM 24H
Homo sapiens, Enrichr library Sciplex Drug Perturbation Signatures 2025

Set type: genes differentially expressed after treatment with a drug or compound
Resource: https://jaspar.elixir.no/

Up-regulated or higher (499):
AAK1 AATF ABCA3 ABCC5 ABHD12 ABL2 ACER3 ACTN4 ADCY9 ADGRL1 AEBP2 AFTPH AGTPBP1 AHCYL2 AKR1C2 ALDH7A1 AMZ1 ANGEL1 ANKRD17 ANKRD28 ANKRD52 ANXA11 AP1B1 ARFGEF2 ARID2
ARID3A ARL3 ARMC9 ARRB1 ASTN2 ATOSA ATP13A3 ATP1A4 ATP6V0E1 ATP9A ATXN10 B3GALNT2 BAMBI BCAP31 BCAS3 BCL2L1 BRI3BP BSG BTBD9 CA2 CACNG4 CALCR CALR CAMSAP2 CAP1
CAPN8 CC2D1A CCDC83 CCNG1 CCT7 CD151 CD9 CDK19 CENPK CEP128 CFAP161 CHFR CHKA CINP CLIC4 CLPX CLSTN1 CLTB CLTCL1 CLU CMAS CMC2 CNIH1 CNOT12 COL12A1
COP1 COPB2 CPEB3 CRY1 CSDE1 CST3 CTSD CUX1 DDI2 DERL1 DFFA DHCR24 DHCR7 DIAPH1 DLC1 DNAJC10 DNAJC16 DNMBP DOCK9 DPYSL2 DST DSTN DTNA EAPP EEIG1
EIF2AK3 EIF3E EIF3M EIF4G3 ELAPOR1 ELOB ELP4 EMC3 EPB41L5 EPHA4 EPS8 ERBB4 ERMAP ERRFI1 ESYT1 EXOC2 EZR FAM107B FAM177A1 FAM234A FARSA FASN FBH1 FBP1 FBXW11
FBXW5 FDPS FERMT2 FHIP1A FNDC10 FOXO1 FUS FUT8 FZR1 GAK GALNS GAPVD1 GART GCH1 GCLC GFM1 GFRA1 GINM1 GLRA3 GNAI2 GPC6 GPRC5A GREB1L GRIPAP1 GRK6
GSN GTF2I H2AZ2 HECTD1 HELZ HELZ2 HERC4 HIP1 HIPK3 HMG20B HSPA8 HYOU1 IGFBP5 IGSF1 IL13RA1 ILF3 IQGAP1 ISG20 ISG20L2 ISOC2 ITCH ITSN2 JUN KCMF1 KDELR1
KHDC4 KIF1B KLF6 KLHDC2 KMT5B KRT18 KRT19 KRT8 KSR2 LAPTM4B LARGE1 LARP4 LARP4B LDLR LEO1 LGALS12 LIN54 LITAF LMBR1 LMNA LMX1B LPCAT1 LPP LRBA LRP10
LRPAP1 LSM4 LUC7L MACROD2 MAGT1 MALRD1 MAN2A1 MANSC1 MAP2K5 MAP3K7 MAPK3 MAPK6 MAPKAP1 MARCHF9 MARK3 MAST4 MAVS MDGA2 MDK MECOM MED13 METTL15 MFSD12 MIB1 MIPOL1
MKRN1 MLPH MON2 MPHOSPH8 MRPL3 MSI2 MTHFD1 MTOR MUC16 MUC5B MVP MYCBP2 MYL12A MYO1E MYOF N4BP3 NARS2 NAV2 NCKAP5 NDUFB2 NEDD4L NEDD9 NEK1 NEMF NFATC2IP
NINL NKRF NMD3 NMT2 NNT NOLC1 NOTCH3 NPAT NPDC1 NPEPPS NPNT NPTN NR2F2 NR6A1 NRIP1 NSD2 NSMCE2 NT5C3A NTAN1 OPHN1 OS9 OSGIN2 OSTF1 PACS1 PALLD
PAPSS2 PARP6 PDE8A PDLIM1 PDSS2 PDZRN3 PER2 PEX14 PGR PHRF1 PHTF1 PIK3C2A PKNOX1 PLCB1 PLCXD3 PLEC PLEKHA7 PLXDC2 PLXND1 PNKD POLDIP3 POLG2 POLR2A PPIC PPM1D
PPM1H PPP1R12A PPP1R13B PRAG1 PREX1 PRKAR1A PRKCI PRPF3 PRPF6 PRPF8 PRRC1 PRSS23 PRUNE1 PSD3 PSMA4 PSMC4 PSMD8 PTTG1IP QPCTL R3HDM1 RABEP1 RABL3 RAD18 RAD51B RAD51C
RAD9A RANBP2 RAP2C RBM15 RC3H1 RCAN2 REEP5 REPS2 RFC4 RFWD3 RGS6 RHOB RHOBTB3 RIGI RILPL1 RMND1 RNF10 RNF114 RNF169 RPH3AL RPL15 RPL18 RPL21 RPL23A RPL26L1
RPL37A RPL6 RPLP1 RPLP2 RPRD2 RPS10 RPS19 RPS21 RPS5 RPS6KB1 RPS9 RRP12 RSL24D1 SAP130 SCAF1 SCAF8 SCD SDC4 SDF4 SDK1 SEC62 SENP5 SFXN2 SFXN5 SGCG
SGMS1 SGPP1 SIMC1 SIPA1L1 SIPA1L3 SLC10A7 SLC19A2 SLC25A13 SLC25A25 SLC26A2 SLC35E1 SLC35E2B SLC39A6 SLC44A1 SLC52A2 SLC6A14 SLC75A1 SLC7A5 SMARCA4 SMARCAD1 SMIM14 SMURF2 SNTB2 SNX13 SOS2
SPATS2 SPG7 SPIDR SPINT2 SPIRE2 SPPL2A SPPL3 SPTSSB SRPK2 SSBP2 SSH2 ST8SIA4 STARD10 STARD13 STC2 STK38L STT3B STX12 SUCO SULF2 SUSD6 SYNPO2 SYTL2 SYTL4 TAF15
TAOK1 TAOK3 TAPBP TBC1D1 TBC1D5 TECPR2 TFF3 THBS1 THSD4 TIMP3 TM7SF2 TM9SF2 TMCC1 TMED3 TMEM120B TMEM150C TMEM205 TMEM44 TMEM87A TMEM87B TNFRSF10B TNFRSF1A TNRC6C TOGARAM1 TOM1L2
TOP6BL TP53INP1 TPBG TPM4 TRAPPC9 TRIM24 TRIO TSPAN13 TTC3 TTLL10 TXNDC15 TYK2 UBA6 UBE2B UBTD1 UGDH UIMC1 USP32 USP53 VCL VDAC1 VEGFB VIRMA VMP1 VOPP1
VPS52 VPS53 WDR26 WDR44 WDR59 WNK1 WWOX XBP1 XRN1 XXYLT1 YBX3 YWHAB YWHAQ ZBTB11 ZC3H14 ZDHHC7 ZNF260 ZNF282 ZNF346 ZNF398 ZNF718 ZNF782 ZNFX1 ZNRF1

Down-regulated or lower (497):
ABCB9, ABHD2, ACAD9, ACBD6, ACSL3, ACTG1, ACTN1, ADARB1, AFAP1, AGAP1, AGO2, AGR2, AHNAK, AK1, AK8, AMBRA1, ANKFY1, ANKIB1, ANKRD11, ANLN, ANP32B, ANXA2, AOPEP, AP1M2, APBB2,
APOLD1, APPBP2, ARB2A, ARF1, ARHGAP11B, ARHGEF10L, ASCC1, ASH1L, ASPM, ASXL1, ATP2A2, ATP5F1A, ATP5F1E, ATP5MG, ATP5MJ, ATP8B1, ATXN1, ATXN2, ATXN7L3B, AUTS2, AZIN1, BAZ2B, BCAS1, BCL2, BCL9L,
BCR, BDP1, BICD1, BMP7, BMPR2, BPTF, BRAF, BRCC3, BRD2, BRD4, BRK1, CAMTA1, CANX, CASZ1, CCDC7, CCND1, CCNI, CCNY, CD2AP, CD46, CD59, CD81, CDC73, CDK13, CENPF,
CENPP, CHCHD3, CHD1, CHD4, CHD7, CHD8, CHURC1, CIP2A, CKAP5, CLDN3, CLTC, CMIP, CNOT2, COBLL1, COL4A5, COPA, COPE, COX4I1, COX8A, CREB1, CSNK1A1, CTBP2, CTNNA1, CYB561, CYRIB,
DAD1, DCAF7, DCP2, DDX6, DECR1, DHDDS, DIDO1, DOCK1, DOCK5, DSCAM, DSTYK, E2F3, E2F6, EEF1A2, EEF2, EIF3A, EIF4B, EIF4G1, EIF5AL1, ELOVL6, ELP2, EMP2, ERGIC1, ESF1, ESRP1,
ETFA, EVL, EXOC4, FAF1, FBXL17, FGF13, FLNB, FLOT1, FMN1, FN1, FOXO3, FTL, FXYD3, GALNT10, GAN, GAPDH, GATA3, GEN1, GID8, GNAQ, GNAS, GNPDA1, GOLGA2, GOLGA4, GOLGB1,
GREB1, GSE1, GSK3B, GTF3C1, GTF3C4, H3-3B, HDGFL3, HDLBP, HEATR6, HECW2, HILPDA, HIPK2, HLCS, HMGB1, HMGN1, HNRNPC, HNRNPH1, HNRNPR, HNRNPU, HOMER1, HOOK2, HS6ST3, HSP90AA1, HSPB1, IBTK,
IFI27, IFI6, IFITM3, IGF1R, ILF2, IMMP2L, ISG15, ITM2B, IVD, JARID2, JUP, KAT6B, KCNK6, KDM3B, KDM4C, KDM5B, KIF14, KIF4A, KPNA2, KPNB1, LARP1B, LATS1, LDAH, LDLRAD4, LGR4,
LIN9, LLGL2, LRMDA, LRP1B, LRPPRC, LRRC58, LRRFIP1, MACO1, MACROD1, MAML3, MAN1A2, MAP3K20, MAP3K3, MAP4, MAPK1, MAPKAPK2, MAST2, MCMBP, MEF2A, MKI67, MKLN1, MLLT10, MLLT3, MORF4L1, MRPL13,
MSH2, MTA3, MTDH, MTG2, MTSS1, MUC1, MYBL1, MYL6, MYO1B, MYO5A, MZT2B, NAA15, NAP1L1, NAPG, NAV1, NCAPD2, NCOA3, NCOR1, NCOR2, NDUFAF6, NDUFS4, NEBL, NECAB1, NECTIN2, NF2,
NFATC2, NHERF1, NHP2, NIPAL2, NIPSNAP1, NOS1AP, NOTCH2, NPAS3, NRBP1, NRP1, NSRP1, NT5DC2, NUDT3, NUP98, OAZ1, OGA, ORC5, PA2G4, PABPC1, PAFAH1B1, PAN3, PAWR, PBX1, PBX3, PCDH7,
PCNT, PCSK6, PDCD11, PDIA4, PDS5A, PDXK, PFN1, PHACTR4, PI4KA, PICALM, PIP4K2A, PITPNB, PKIB, PKN2, PKP4, PLK2, PNPT1, POU2F1, PPIG, PPM1B, PPM1E, PPP1R14B, PPP1R15B, PPP1R21, PPP2R5C,
PRICKLE2, PRKAR1B, PRKAR2A, PRKCA, PRKCE, PRKG1, PRKRIP1, PRLR, PROSER2, PRR11, PRRC2B, PSMC5, PSME1, PTBP3, PTGES2, PTK2, PTPN13, PTPRA, PTPRG, PUM1, PUM2, R3HDM2, RAB11FIP3, RAB14, RAB2A,
RAB6A, RAB7A, RABGAP1, RAD21, RALGPS2, RANBP17, RAPGEF1, RASSF3, RBM33, RBM39, RBMS1, RC3H2, RDX, RERE, RET, RHOA, RIMS2, RLF, RMND5B, RNF13, RNF149, RNF216, RPL10A, RPL12, RPL36A,
RPL38, RPL39, RPL8, RPN1, RPP38, RPRD1B, RPS12, RPS14, RPS2, RPS23, RPS25, RPS27A, RPS28, RPS4X, RPS6, RPTOR, RREB1, RSF1, RTN4, RUFY1, RUNX1, S100A10, SACK1B, SAPCD2, SARS2,
SCAF11, SCAI, SCAMP3, SCCPDH, SDHA, SEC63, SEPTIN9, SERF2, SERINC1, SERPINA3, SET, SETDB1, SF3B1, SF3B2, SFPQ, SH3RF1, SHANK2, SHISA9, SHLD2, SKA2, SLC20A2, SLC2A13, SLC38A1, SLC43A2, SLC4A7,
SLC7A2, SLMAP, SLX4IP, SMAD3, SMARCC1, SMURF1, SND1, SOS1, SSR1, STK24, SUMO2, SVIL, SYNE2, TAC4, TAF4, TANC2, TANK, TASOR2, TATDN1, TAX1BP1, TBK1, TBL1XR1, TCERG1, TCF7L2, TENM3,
TFF1, TGFB2, TGOLN2, THOC7, THRB, TIAM1, TLK1, TMEM164, TMEM260, TMPO, TMSB10, TNPO1, TNPO2, TNRC18, TOM1L1, TOP2B, TOPORS, TPT1, TPX2, TRAP1, TRIM28, TRIM33, TRPM7, TSPAN15, TTC28,
TUBA1B, TUBB, TUBB4B, TUBD1, TUT7, UACA, UBC, UBE2E1, UBE4B, UBL3, UBQLN1, UGGT2, USP34, UTRN, VAPB, VAV2, VCP, VKORC1L1, VPS72, VTI1A, WAPL, WARS1, WASF2, WDFY1, WDHD1,
WDPCP, WSB1, XPO5, XPO6, XPOT, YWHAE, YWHAG, ZBTB38, ZBTB7A, ZC3H18, ZC3HAV1, ZCCHC7, ZDHHC21, ZFP36L2, ZMYM2, ZMYND11, ZMYND8, ZNF33B, ZNF644, ZNF785, ZRANB3, ZSWIM6
